# L-Thyroxine (sodium salt pentahydrate)_SHP-77

Organism: Homo sapiens
Source: Harmonizome dataset Tahoe Therapeutics Tahoe 100M Perturbation Atlas
Set type: drug perturbation
Association: gene-drug perturbation associations by differential expression of gene following drug perturbation
Measurement: gene expression by RNA-seq

L-Thyroxine (sodium salt pentahydrate) perturbation in SHP-77 cell line (Tahoe Therapeutics)

Increased expression (100):
NDRG1, FNDC3A, NR3C1, CPE, ANKH, SNAP25, STC1, ELL2, CHGB, HSP90AA1, DOCK5, GRB10, PELI2, PCSK1, HSPA8, TANC2, SMOC1, NCKAP5, SPOCK1, AHR, DST, SIK2, IGFBP2, GRIK1, DGKD,
UBE2D3, HSP90B1, ERRFI1, MSN, FMNL2, ENO1, DUSP10, TRPA1, PSD3, GPRIN3, RAB30, SVIL, SP140L, MCL1, CREB5, TOP1, SGIP1, XRCC5, NAV1, PARM1, TRIP12, ERBIN, LRP5, TOX, NRP1,
FKBP9, PGK1, LAMC1, SCG2, VEGFA, FBXO11, NRG1, TTC19, FUBP3, RIT2, PLEKHA1, ST18, ABTB2, ASIC2, SCAF11, SMAD3, TACC2, KCNK3, ARHGAP26, NUP188, RBBP8, GRAMD1B, RPS6KA3, HIVEP2, SLC7A2,
RNMT, MTSS1, TRA2B, IVNS1ABP, PARP8, SMURF1, TMEM65, AOPEP, TCP1, ELMO1, SEC16A, GOLIM4, FTH1, AKT3, KLHL8, DOCK4, PLOD2, HSPA1A, BAALC, RHOQ, TUBGCP2, ANXA5, BNIP3, LUC7L3, INHBA

Decreased expression (100):
- PTMA (prothymosin alpha)
- TOP2A (DNA topoisomerase II alpha)
- TENM1 (teneurin transmembrane protein 1)
- CENPF (centromere protein F)
- SNTG1 (syntrophin gamma 1)
- GPC6 (glypican 6)
- RIMS2 (regulating synaptic membrane exocytosis 2)
- NIPBL (NIPBL cohesin loading factor)
- HSPA5 (heat shock protein family A (Hsp70) member 5)
- HNRNPA2B1 (heterogeneous nuclear ribonucleoprotein A2/B1)
- KCNB2 (potassium voltage-gated channel subfamily B member 2)
- CALCA (calcitonin related polypeptide alpha)
- NKAIN2 (sodium/potassium transporting ATPase interacting 2)
- LINGO2 (leucine rich repeat and Ig domain containing 2)
- ROBO1 (roundabout guidance receptor 1)
- MKI67 (marker of proliferation Ki-67)
- SYT1 (synaptotagmin 1)
- GPC5 (glypican 5)
- PCBP3 (poly(rC) binding protein 3)
- ADGRL2 (adhesion G protein-coupled receptor L2)
- RAD21 (RAD21 cohesin complex component)
- CHD7 (chromodomain helicase DNA binding protein 7)
- DTNA (dystrobrevin alpha)
- MAP1B (microtubule associated protein 1B)
- STRN3 (striatin 3)
- RPS21 (ribosomal protein S21)
- HNRNPU (heterogeneous nuclear ribonucleoprotein U)
- TPT1 (tumor protein, translationally-controlled 1)
- CAMTA1 (calmodulin binding transcription activator 1)
- GPHN (gephyrin)
- ARL6IP1 (ARL6 interacting reticulophagy regulator 1)
- PABPC1 (poly(A) binding protein cytoplasmic 1)
- RERE (arginine-glutamic acid dipeptide repeats)
- RPL26 (ribosomal protein L26)
- NUCKS1 (nuclear casein kinase and cyclin dependent kinase substrate 1)
- IRS2 (insulin receptor substrate 2)
- GBE1 (1,4-alpha-glucan branching enzyme 1)
- G2E3 (G2/M-phase specific E3 ubiquitin protein ligase)
- AGBL4 (AGBL carboxypeptidase 4)
- NFIA (nuclear factor I A)
- PEX5L (peroxisomal biogenesis factor 5 like)
- SMYD3 (SET and MYND domain containing 3)
- GNAS (GNAS complex locus)
- EIF4A1 (eukaryotic translation initiation factor 4A1)
- AFF1 (ALF transcription elongation factor 1)
- ZC3H12B (zinc finger CCCH-type containing 12B)
- KCTD8 (potassium channel tetramerization domain containing 8)
- YWHAE (tyrosine 3-monooxygenase/tryptophan 5-monooxygenase activation protein epsilon)
- PTCHD4 (patched domain containing 4)
- NLGN1 (neuroligin 1)
- ZNF292 (zinc finger protein 292)
- KANTR (KANTR integral membrane protein)
- ASH1L (ASH1 like histone lysine methyltransferase)
- RABGEF1 (RAB guanine nucleotide exchange factor 1)
- ARID4B (AT-rich interaction domain 4B)
- CAMK1D (calcium/calmodulin dependent protein kinase ID)
- GDAP1 (ganglioside induced differentiation associated protein 1)
- NKTR (natural killer cell triggering receptor)
- STXBP5L (syntaxin binding protein 5L)
- CA8 (carbonic anhydrase 8 (inactive))
- CKAP5 (cytoskeleton associated protein 5)
- KNL1 (kinetochore scaffold 1)
- MIS18BP1 (MIS18 binding protein 1)
- KCND2 (potassium voltage-gated channel subfamily D member 2)
- PIK3CA (phosphatidylinositol-4,5-bisphosphate 3-kinase catalytic subunit alpha)
- IFI6 (interferon alpha inducible protein 6)
- HNRNPH1 (heterogeneous nuclear ribonucleoprotein H1)
- MED13L (mediator complex subunit 13L)
- PAFAH1B1 (platelet activating factor acetylhydrolase 1b regulatory subunit 1)
- CAMKMT (calmodulin-lysine N-methyltransferase)
- RPL8 (ribosomal protein L8)
- NCAM1 (neural cell adhesion molecule 1)
- SMC4 (structural maintenance of chromosomes 4)
- TPX2 (TPX2 microtubule nucleation factor)
- MDGA2 (MAM domain containing glycosylphosphatidylinositol anchor 2)
- PNISR (PNN interacting serine and arginine rich protein)
- CALM2 (calmodulin 2)
- RPL34 (ribosomal protein L34)
- RGS7 (regulator of G protein signaling 7)
- DENND4A (DENN domain containing 4A)
- TXNRD1 (thioredoxin reductase 1)
- KMT2C (lysine methyltransferase 2C)
- LSAMP (limbic system associated membrane protein)
- GAS2L3 (growth arrest specific 2 like 3)
- RAB2A (RAB2A, member RAS oncogene family)
- CNTNAP2 (contactin associated protein 2)
- RLF (RLF zinc finger)
- EIF1 (eukaryotic translation initiation factor 1)
- TSHZ2 (teashirt zinc finger homeobox 2)
- MSI2 (musashi RNA binding protein 2)
- KIAA1958 (KIAA1958)
- ATP5F1B (ATP synthase F1 subunit beta)
- ARB2A (ARB2 cotranscriptional regulator A)
- ECT2 (epithelial cell transforming 2)
- ANLN (anillin, actin binding protein)
- EGLN3 (egl-9 family hypoxia inducible factor 3)
- MRPS6 (mitochondrial ribosomal protein S6)
- NCOA1 (nuclear receptor coactivator 1)
- DENND1A (DENN domain containing 1A)
- KLHL29 (kelch like family member 29)
